Organism: Homo sapiens
Source: Harmonizome dataset RummaGEO Gene Perturbation Signatures
Set type: gene perturbation
Association: gene-gene perturbation associations by differential expression of genes across RNA-seq samples from NCBI GEO
Measurement: gene expression by RNA-seq

Increased expression (500):
EPHB6, ID2, ZNF738, ZNF10, ZC3H12C, PPARGC1A, UNC5C, DDX17, CYTH2, CCP110, ZNF506, MDM4, PDXP, AQP12B, KAT6B, SOX2, RALGAPA2, BRAF, CD8B, POTEI, TOX3, DIRAS1, SMARCE1, KDM5B, GLB1L2,
IKZF4, ZNF84, CADPS2, PARP11, GKN1, LRFN2, HDAC6, NDUFAF6, ETV1, TLE1, USP34, TNRC6C, KCNN3, CASTOR2, BCR, MARCKSL1, ZNF681, H1-0, RAPGEFL1, DNAJC18, ZNF518A, DLX1, ZSWIM5, ZCCHC3, ARHGEF7,
NALF2, GPC2, OTUD7A, MORN4, GNG3, STAC2, ATP11A, ZFTA, ZNF117, GPR26, LZTS1, SOX11, USP11, RAD54L2, KLHL25, TFAM, NSD2, ELFN1, IGLON5, ASCL1, SYT1, MOGAT3, ACVR2A, KIAA1549, MEIS1,
FGF13, POU3F1, LDB2, USP42, TRIM13, KCNH3, RTL5, ABI2, SYT6, SOX3, BUB1B-PAK6, CLIP3, FXYD6-FXYD2, ILF3, SLITRK1, ASTN2, PCDH17, RBM23, KRT222, ZNF397, FAM53B, HIP1, CIRBP, CPE, DPYSL5,
BAZ2B, ABAT, TTC3, CSNK1E, PXYLP1, CECR2, SHISAL1, NRXN3, ARID2, ZNF74, EPB41, MAP2K6, IRGQ, NBEA, YLPM1, NUP210, SRC, MTMR7, DCC, MPPED2, BCL11A, DIP2B, FAM117B, DACT1, CACFD1,
ZBTB12, SAP130, PNISR, NR1D2, PRR36, ZNF594, CCNG2, MSANTD3-TMEFF1, ARL4D, BTBD3, NUDT21, ASRGL1, BRD3OS, FRAS1, LECT2, ZKSCAN1, KANSL1, GABBR2, PCDHB3, NOL4L, SEMA6C, NASP, KMT2A, GARNL3, IFT27,
CNTFR, SEMA4D, CNIH2, H1-10, NKTR, PRRC2B, KCNAB3, SDSL, TSNARE1, TRIB2, POGZ, NCOA5, H2AZ2, DOC2B, PGBD1, ZNF91, ARHGAP28, PTCH1, POU3F2, CTNND2, ZBTB39, PHF21A, ZMYM2, GJC2, DACH1,
ADGRL2, H2BC21, FAM168A, NPY, ZNF704, SSBP3, TRIM71, PTPRD, KIF1A, NETO2, ZNF208, LRRC4, CEP78, TMEM255A, XRCC2, STON2, COLEC11, CDKN1B, RTN4RL2, EP300, CHD6, ATRNL1, GVQW3, FLRT1, PATZ1,
POU3F3, IGF2BP1, KCNC3, IPO9, PCM1, MIDN, ZNF808, ZNF638, LRFN5, CBFA2T3, DZANK1, CEP97, ELAPOR1, KCND3, MATCAP2, MGAT5, SOBP, CBX5, OR4E2, RPSA2, TRIM67, KCNA3, SULT1C3, MASP1, LRRIQ1,
SATB1, ZNF516, PPM1L, RTL6, LMO4, MAPK10, GGA3, ZNF439, SETBP1, NCAN, METAP2, CELF1, ZNF532, TIA1, UBXN7, NUP93, KIF3A, RIC3, CLASP1, AFF2, DPF1, UNC5D, SLC6A11, MDC1, ZIC2,
ATAD5, MEX3A, ZIC3, EPM2AIP1, GTF2I, SLC22A17, CBX2, HUNK, TSHZ1, FANCL, PCNT, ADGRB1, TMEM94, SLC32A1, TOP2B, RSF1, SESTD1, LRCH2, RAB3D, ZMYND8, CRYGA, ZNF737, DLX2, HLA-DQB2, ZNF428,
SETD1B, NOVA1, ACVR2B, RBM10, CIB2, HDAC4, C12orf76, ATXN7L3B, PRR12, ZMYM3, DLL3, CHD7, SCAI, ST8SIA2, APLP1, EHMT2, SSBP2, DCAF16, PIK3R3, SLITRK5, FOXG1, CRAMP1, GCNT2, PGAP1, PHF21B,
ZNF497, FRRS1L, FEZF1, ENHO, ZNF618, ADAMTS16, CCDC88A, FAM222A, ZNF521, TUBB3, BRD1, SLC23A1, ZNF75A, ZNF605, CSTPP1, FBXO11, BRPF3, SLC24A3, GJA3, SRSF10, AGO1, AFDN, EIF4EBP2, CXADR, NPEPPS,
SOX4, KMT2C, ABHD17B, SFPQ, SCNN1D, RABGAP1, PLEKHG4B, GOLGA6L9, CENPV, DCXR, NGEF, KIF26A, RNF150, HOXA9, WNK2, LANCL1, TMEFF2, DPYSL4, EVL, PAFAH1B3, C11orf96, SLC35E2B, NUMA1, NR2E1, KHDRBS2,
ERV3-1, MED28, CNNM4, IGDCC3, ZNF711, MYEF2, AHCYL2, ALDH5A1, ATRX, ARGLU1, TRIM24, INSR, DMTF1, ARL6, RASD2, SLC25A36, PHF8, ARID1A, PDS5B, ZNF740, TUB, SOX18, SPMIP3, DLL1, SYNE2,
FUBP1, KBTBD6, IGF2, BCL7A, BPTF, ZNF285, LHX8, IGSF3, KDM3B, NALCN, AUTS2, ZNF66, NFYA, PSIP1, CPT1C, PRPSAP2, TRIL, CBFA2T2, DCAF7, UBE2O, SRCIN1, NBPF1, TCTN1, FGFR2, KRABD2,
PLA2G6, CUX2, NREP, FSTL4, SP9, ATAT1, CEND1, KIAA1958, NEURL1B, SLC25A29, XKR4, HYCC2, SUSD4, OR6B1, SOX6, WDR6, NISCH, SPAG9, CTTNBP2, ZNF608, CAMTA1, MAPK8, FGD3, TNRC6B, SMIM10L2B,
TET3, WSB1, AGO3, CERS6, ADNP, MED30, EPHA5, TRIM2, N4BP2, ZIC5, GNG7, SLF2, SOX21, PHF2, PCGF3, ELAVL2, BRWD3, SLC7A3, DCLK2, ATF7IP, MARCHF6, MPZ, LMTK1, PLXNC1, CUX1,
DLGAP1, HTATSF1, ZNF354C, SEC61A2, FBN3, ATXN7L2, PDE9A, SMARCD1, RTN3, GALNT17, CAMK1G, CEP57, FAM13B, ZFP30, ZNF517, ZNF302, TBC1D10C, TSTD2, TSPYL4, BMERB1, ZC3H13, NT5M, SECISBP2, ZMAT1, TUT4,
SMARCA4, GRIN3A, DNMT3A, HMGB3, FRAT1, PLEKHH1, PEG10, PRTG, BEND5, KIZ, CALB1, GPM6A, NUDT10, CRTC1, GLCCI1, TOX, GABRE, AGPAT4, TTC28, KAT8, COMMD3-BMI1, NRARP, MACROH2A2, PPP1R13B, BSX

Gene list: GSE114553_0_v_1_lhx6_human
v con induced pluripotent stem cells cell line sample stage 50 days differentiation ipscs group control vs v lhx6 gof induced pluripotent stem cells cell line sample stage 50 days differentiation ipscs group overexpression (RummaGEO, )
Study: GSE114553
Link: https://rummageo.com/term-search?q=GSE114553
